parbendazole-4535
Homo sapiens, Harmonizome dataset CMAP Signatures of Differentially Expressed Genes for Small Molecules

Set type: small molecule perturbation
Association: gene-small molecule associations by differential expression of gene following small molecule perturbation
Measurement: gene expression by microarray

Increased expression (100):
- ABCA2 (ATP binding cassette subfamily A member 2)
- ACOT11 (acyl-CoA thioesterase 11)
- AGFG1 (ArfGAP with FG repeats 1)
- B3GNT3 (UDP-GlcNAc:betaGal beta-1,3-N-acetylglucosaminyltransferase 3)
- BBC3 (BCL2 binding component 3)
- BEX1 (brain expressed X-linked 1)
- BIRC3 (baculoviral IAP repeat containing 3)
- CALD1 (caldesmon 1)
- CAPN10 (calpain 10)
- CD3D (CD3 delta subunit of T-cell receptor complex)
- CDK6 (cyclin dependent kinase 6)
- CLCN7 (Cl-/H+ antiporter 7)
- CLDN1 (claudin 1)
- CLTCL1 (clathrin heavy chain like 1)
- CPSF1 (cleavage and polyadenylation specific factor 1)
- CPZ (carboxypeptidase Z)
- CTBP2 (C-terminal binding protein 2)
- CTNS (cystinosin, lysosomal cystine transporter)
- CYP2D6 (cytochrome P450 family 2 subfamily D member 6 (gene/pseudogene))
- DAAM2 (dishevelled associated activator of morphogenesis 2)
- DSTYK (dual serine/threonine and tyrosine protein kinase)
- DUOX2 (dual oxidase 2)
- E2F4 (E2F transcription factor 4)
- EIF4A1 (eukaryotic translation initiation factor 4A1)
- ELF3 (E74 like ETS transcription factor 3)
- F13B (coagulation factor XIII B chain)
- FEZ1 (fasciculation and elongation protein zeta 1)
- FGF5 (fibroblast growth factor 5)
- FNDC11 (fibronectin type III domain containing 11)
- GAL (galanin and GMAP prepropeptide)
- GMPR (guanosine monophosphate reductase)
- GRM8 (glutamate metabotropic receptor 8)
- GSDMB (gasdermin B)
- GSK3A (glycogen synthase kinase 3 alpha)
- GTSE1 (G2 and S-phase expressed 1)
- H3C11 (H3 clustered histone 11)
- HOXA11 (homeobox A11)
- HROB (homologous recombination factor with OB-fold)
- HSD17B6 (hydroxysteroid 17-beta dehydrogenase 6)
- HUWE1 (HECT, UBA and WWE domain containing E3 ubiquitin protein ligase 1)
- IL1RN (interleukin 1 receptor antagonist)
- IL6R (interleukin 6 receptor)
- ING4 (inhibitor of growth family member 4)
- INPP5B (inositol polyphosphate-5-phosphatase B)
- JADE2 (jade family PHD finger 2)
- JAK2 (Janus kinase 2)
- LPCAT4 (lysophosphatidylcholine acyltransferase 4)
- MBD2 (methyl-CpG binding domain protein 2)
- MLXIP (MLX interacting protein)
- MT1M (metallothionein 1M)
- MYRIP (myosin VIIA and Rab interacting protein)
- NAV2 (neuron navigator 2)
- NEUROD1 (neuronal differentiation 1)
- OLFM4 (olfactomedin 4)
- OR7E47P (olfactory receptor family 7 subfamily E member 47 pseudogene)
- PAFAH2 (platelet activating factor acetylhydrolase 2)
- PCDHGA10 (protocadherin gamma subfamily A, 10)
- PDK4 (pyruvate dehydrogenase kinase 4)
- PECAM1 (platelet and endothelial cell adhesion molecule 1)
- PER1 (period circadian regulator 1)
- PGCKA1 (PDCD10 and GCKIII kinases associated 1)
- PKNOX1 (PBX/knotted 1 homeobox 1)
- POFUT1 (protein O-fucosyltransferase 1)
- POMT2 (protein O-mannosyltransferase 2)
- PPIL2 (peptidylprolyl isomerase like 2)
- PROX1 (prospero homeobox 1)
- PTK6 (protein tyrosine kinase 6)
- PTPRR (protein tyrosine phosphatase receptor type R)
- RAB3GAP2 (RAB3 GTPase activating non-catalytic protein subunit 2)
- RBM48 (RNA binding motif protein 48)
- RDX (radixin)
- REPS1 (RALBP1 associated Eps domain containing 1)
- RHEB (Ras homolog, mTORC1 binding)
- RIMS3 (regulating synaptic membrane exocytosis 3)
- RNF6 (ring finger protein 6)
- RPL10L (ribosomal protein L10 like)
- RUNX1 (RUNX family transcription factor 1)
- SAYSD1 (SAYSVFN motif domain containing 1)
- SCNN1A (sodium channel epithelial 1 subunit alpha)
- SEMA5A (semaphorin 5A)
- SGCD (sarcoglycan delta)
- SH3TC1 (SH3 domain and tetratricopeptide repeats 1)
- SHMT1 (serine hydroxymethyltransferase 1)
- SLC16A3 (solute carrier family 16 member 3)
- SOX21 (SRY-box transcription factor 21)
- SRSF7 (serine and arginine rich splicing factor 7)
- ST3GAL2 (ST3 beta-galactoside alpha-2,3-sialyltransferase 2)
- STK24 (serine/threonine kinase 24)
- TLE1 (TLE family member 1, transcriptional corepressor)
- TM4SF1 (transmembrane 4 L six family member 1)
- TNFRSF25 (TNF receptor superfamily member 25)
- TNIK (TRAF2 and NCK interacting kinase)
- TREM2 (triggering receptor expressed on myeloid cells 2)
- TRMT9B (tRNA methyltransferase 9B (putative))
- TTN (titin)
- TUBA4B (tubulin alpha 4b)
- ZMIZ2 (zinc finger MIZ-type containing 2)
- ZNF235 (zinc finger protein 235)
- ZNF3 (zinc finger protein 3)
- ZNF76 (zinc finger protein 76)

Decreased expression (96):
- ABHD17B (abhydrolase domain containing 17B, depalmitoylase)
- ADAM2 (ADAM metallopeptidase domain 2)
- AKAP5 (A-kinase anchoring protein 5)
- ARID3B (AT-rich interaction domain 3B)
- ARRB2 (arrestin beta 2)
- B3GNT2 (UDP-GlcNAc:betaGal beta-1,3-N-acetylglucosaminyltransferase 2)
- BAAT (bile acid-CoA:amino acid N-acyltransferase)
- BATF3 (basic leucine zipper ATF-like transcription factor 3)
- BTF3P12 (basic transcription factor 3 pseudogene 12)
- CBX4 (chromobox 4)
- CCDC85C (coiled-coil domain containing 85C)
- CCNJL (cyclin J like)
- CD101 (CD101 molecule)
- CHAC1 (ChaC glutathione specific gamma-glutamylcyclotransferase 1)
- CHST11 (carbohydrate sulfotransferase 11)
- CNNM1 (cyclin and CBS domain divalent metal cation transport mediator 1)
- CPLANE1 (ciliogenesis and planar polarity effector complex subunit 1)
- CREB5 (cAMP responsive element binding protein 5)
- CTDP1 (CTD phosphatase 1)
- CTSO (cathepsin O)
- DNAJC28 (DnaJ heat shock protein family (Hsp40) member C28)
- DNAL4 (dynein axonemal light chain 4)
- EGR2 (early growth response 2)
- FBXW7 (F-box and WD repeat domain containing 7)
- FOXC1 (forkhead box C1)
- GJA8 (gap junction protein alpha 8)
- H2AC15 (H2A clustered histone 15)
- H2AC25 (H2A clustered histone 25)
- H2BC21 (H2B clustered histone 21)
- H3C8 (H3 clustered histone 8)
- H4C4 (H4 clustered histone 4)
- HLA-DMA (major histocompatibility complex, class II, DM alpha)
- HMOX1 (heme oxygenase 1)
- HOXA6 (homeobox A6)
- IFT54 (intraflagellar transport 54)
- IL1B (interleukin 1 beta)
- INPPL1 (inositol polyphosphate phosphatase like 1)
- IPPK (inositol-pentakisphosphate 2-kinase)
- IRF1 (interferon regulatory factor 1)
- ITPKA (inositol-trisphosphate 3-kinase A)
- KCNJ2 (potassium inwardly rectifying channel subfamily J member 2)
- KDM7A (lysine demethylase 7A)
- KDM8 (lysine demethylase 8 (putative))
- KRT86 (keratin 86)
- LAX1 (lymphocyte transmembrane adaptor 1)
- LIME1 (Lck interacting transmembrane adaptor 1)
- LPAR6 (lysophosphatidic acid receptor 6)
- LRP5L (LDL receptor related protein 5 like (pseudogene))
- LY6D (lymphocyte antigen 6 family member D)
- MBL1P (mannose binding lectin 1, pseudogene)
- MCC (MCC regulator of Wnt signaling pathway)
- MRM1 (mitochondrial rRNA methyltransferase 1)
- MX1 (MX dynamin like GTPase 1)
- MYLIP (myosin regulatory light chain interacting protein)
- NAG18
- NDP (norrin cystine knot growth factor NDP)
- NOCT (nocturnin)
- NOD1 (nucleotide binding oligomerization domain containing 1)
- NT5M (5',3'-nucleotidase, mitochondrial)
- NXPH4 (neurexophilin 4)
- OR2F1 (olfactory receptor family 2 subfamily F member 1)
- OSMR (oncostatin M receptor)
- PDE6C (phosphodiesterase 6C)
- PIK3R2 (phosphoinositide-3-kinase regulatory subunit 2)
- PKD1L1-AS1 (PKD1L1 antisense RNA 1)
- PLA2G7 (phospholipase A2 group VII)
- PLCB3 (phospholipase C beta 3)
- PLPPR4 (phospholipid phosphatase related 4)
- POM121 (POM121 transmembrane nucleoporin)
- PPP1R3D (protein phosphatase 1 regulatory subunit 3D)
- PSME3IP1 (proteasome activator subunit 3 interacting protein 1)
- RBFOX1 (RNA binding fox-1 homolog 1)
- RNF122 (ring finger protein 122)
- SAMD9 (sterile alpha motif domain containing 9)
- SCGB2A2 (secretoglobin family 2A member 2)
- SLC16A10 (solute carrier family 16 member 10)
- SLC3A1 (solute carrier family 3 member 1)
- SMR3A (submaxillary gland androgen regulated protein 3A)
- SOD3 (superoxide dismutase 3)
- SPEG (striated muscle enriched protein kinase)
- STAG3 (STAG3 cohesin complex component)
- TBC1D8B (TBC1 domain family member 8B)
- TCTN2 (tectonic family member 2)
- TEP1 (telomerase associated protein 1)
- TRIM25 (tripartite motif containing 25)
- TRPC5 (transient receptor potential cation channel subfamily C member 5)
- TUBB2B (tubulin beta 2B class IIb)
- TXLNG (taxilin gamma)
- USP20 (ubiquitin specific peptidase 20)
- WDR76 (WD repeat domain 76)
- YY2 (YY2 transcription factor)
- ZNF230 (zinc finger protein 230)
- ZNF529 (zinc finger protein 529)
- ZNF702P (zinc finger protein 702, pseudogene)
- ZNF816 (zinc finger protein 816)
- ZNHIT2 (zinc finger HIT-type containing 2)
